Set: Ppara OE mouse GSE3067 sample 2436
Species: Mus musculus
Database: Enrichr library Gene Perturbations from GEO
Study: GSE3067
Set type: genes differentially expressed after knockdown, knockout, mutation or overexpression of the named gene
Resource: http://www.ncbi.nlm.nih.gov/geo/

Up-regulated or higher (229):
Hjv, Hspa1b, Myh6, Fndc3b, Ogn, Stard7, Cyc1, Atp5mj, Nsfl1c, Ndufv2, Acyp2, Agt, Cox7a1, Sox4, Hspb1, Amd1, Dhx15, Psma2, Rpl13, Ehd4, Snrnp27, Rgcc, Cox8a, Nudt3, Sdhb,
Map1lc3a, Csrnp1, Chchd1, Oxct1, Rps5, Eef1a2, Bri3, Hrc, Ptgds, Rps27a, 3930401B19Rik, Gm11702, Coxfa4, Ppia, Wfs1, Mir22hg, Errfi1, Cd14, Nek9, Psmb7, Twf2, Tinagl1, Tmem223, Atp5mc1, Tcap,
Scn5a, Prdx1, Tecr, Prpf19, Pgk1, Dcaf11, Gm10221, Rcan2, Serpine1, Fh1, Nfkbia, Ckmt2, Arln, Ndufa1, Atp5f1a, Coq7, Rps17, Rpl26, Atp5me, Ube2s, Psmb5, Ndufb4c, Acot13, Uqcc2, Sparcl1,
Slc3a2, Tomm5, LOC100503721, Mknk2, Gm5526, Kdg4, Ndufb11, Cebpb, Micos10, Nppb, Vdac3, Rpl23, Rplp0, Mpc1, Lamp1, Polr2l, Ndufb8, Rplp1, Jund, Cox7a2, Myot, 1200015M12Rik, Atp5f1c, Ndufb9, Dhrs7c,
Rpl27a, Hspa1a, Ank, Apoo, Idh3b, Ctbp1, Ubb-ps, Pdhb, Pabpn1, Cox5a, Inpp5j, C1qbp, Cox14, LOC100503055, Chchd10, Pah, Dnajb4, Gm13430, Tcl1b3, Cisd1, Gng5, Tnfrsf12a, Art3, Fus, Erdr1x,
Rpl19, Pim3, Acadvl, Kifc3, Rpl18a, Bag3, Serpinh1, Mgp, Rpl34, Rpl22l1, Cox5b, Cntd1, Nme2, Homer2, Adprhl1, Tacc2, Timm23, Ube2e3, Ddit4, Ackr3, Fcf1, Skp1, Rpl31-ps17, Hpcal1, Hadhb,
Lum, Klf9, Bsg, Ndufa12, Lamtor1, Coa5, Casq2, Cox4i1, Pfkm, Gm6402, Ndufb5, Tma7, E430024C06RIK, Ccn1, Ano10, Ndufb7, Ifitm3, Pdk4, Ssr3, Atp6v1g1, Emc2, Gpx4, Sgk1, Uqcrc1, Vdac2,
Hspa5, Gpc1, Tiparp, Dek, Tnnc1, LOC100048552, 1200016E24RIK, Mt2, Morf4l1-ps1, Ndufs7, Polr2i, Tprg1l, Ifitm2, Tcp11l2, Ndufa8, Serpina3n, Ndufa10, Klf15, Mylk4, Cd81, Rpl31-ps12, Rps18-ps6, Rpl7a, Gvin1, Mreg,
Cox6b1, Eno3, Etfb, Ech1, Rhob, Usp5, Tesc, Snx17, Psmb6, Myoz2, Nexn, Rps14, Myom1, Lamtor3, Rps16-ps2, Casq1, Rpl17, Gm5805, Dgat2, Herpud1, Vdac1, Cdkn1a, Rps15a, Uqcr11, Srsf5,
Cyp2b10, Bnip3, Cox6a1, Esam

Down-regulated or lower (371):
1110002E22Rik, 2310022B05Rik, 3000002C10Rik, 3110021A11Rik, Acaa2, Acox1, Acss1, Acta1, Actb, Actc1, Actg1, Actn2, Adamtsl4, Adcy6, Agl, Agtr1a, Akr1b1, Aldh1a1, Aldh2, Amfr, Angptl4, Ankrd1, Ankrd9, Anks1, Antxr2,
Ap4s1, Apba3, Aplp2, Apoe, Appl2, Aqp1, Asb2, Asb8, Atp5f1b, Atp5mc3, Atp5pf, Atp6v1f, B2m, BC005537, BC023105, BC094435, Bud31, C3, Cacna1c, Capza2, Card19, Cat, Cav1, Ccdc90b, Ccn2,
Ccng1, Cd74, Cdc123, Cdh2, Cfh, Cfl2, Chpt1, Cldn5, Clic4, Clu, Clybl, Cmya5, Cop1, Corin, Cox6a2, Cpe, Creg1, Crip1, Cryab, Cstf2t, Ctdsp1, Ctla2a, Dag1, Dctn6, Dennd5a,
Des, Dap3, Dpep1, Dpt, Dsp, Dync1li1, Dynll1, Eef1a1, Eef1b2, Eef2, Efnb3, Eid1, Eif3f, Eif4g1, Elob, Epas1, Fabp4, Fam174b, Fhl1, Fhod3, Flot1, Fmo2, Frmd5, Fsd2, Fxyd6,
G0s2, Gabarap, Gbp10, Gbp6, Gga2, Gid8, Gja1, Glul, Gm12508, Gm16374, GM20253, Gm3150, GM3601, Gm4076, Gm6788, Gnai2, Gnb2, Gng11, Gnpat, Gpx1, Gpx3, Grk5, Grn, Grsf1, Gsn,
Gsto1, Gstp1, Guk1, Gyg1, H1f2, H2-Aa, H2-Ab1, H2-K1, H2bc22, H2bc4, H3f5, H4c8, Hand2, Hbb-b1, Hk1, Hmgn2-ps1, Hnrnpa3, Hnrnpu, Hnrnpul1, Hnrnpul2, Hsbp1, Hsd11b1, Hsdl2, Hsp90ab1, Hsp90b1,
Hspa8, Hspd1, Hycc1, Ift70b, Igip, Igkv6-23, Igtp, Iigp1, Ik, Immt, Impdh2, Ipo5, Irx3, Isca1, Itgb5, Ivd, Ivns1abp, Jagn1, Jpt1, Klf2, Klf4, Lamp2, Lap3, Ldb3, Llgl1,
Lnpep, LOC100044627, LOC100505088, Lrrc58, Ltbp4, Ly6c1, Lynx1, Lyz1, Lyz2, Maged1, Man1a, Mapk3, Mat2b, Mb, Mcf2l, Mcfd2, Mdh1, Mfn2, Mgat4b, Mgrn1, Mia2, Micu2, Mid1ip1, Mlf1, Mlip,
Morf4l2, Mov10l1, Mrfap1, Mrpl12, Mrpl18, Mrpl20, Mrpl24, Mrps6, Msrb1, Mtch1, Mtus1, Mxi1, Myadm, Myh14, Myh7, Myl1, Myl7, Mylk3, Myom2, Myzap, Naca, Naxe, Ndfip1, Ndrg2, Ndrg4,
Ndufa5, Ndufs2, Ndufs5, Neat1, Nedd4, Nedd8, Nnt, Noct, Npm1, Nppa, Nrap, Nrtn, Osbpl8, Oxsr1, Pabpc4, Paics, Parm1, Pbxip1, Pdha1, Pdk1, Pdk2, Pebp1, Pecam1, Penk, Perp,
Pgap4, Pgm5, Phlda1, Pik3r1, Plaat3, Plet1os, Pomp, Popdc2, Ppa2, Ppargc1a, Ppif, Ppip5k2, Ppp1ca, Ppp1cb, Ppp1r3b, Ppp1r3c, Prdx5, Prkaca, Prkar1a, Prnp, Prr13, Psma4, Psme1, Psme2, Pmp22,
Tns1, Pygb, Pygl, Pygm, R3hdm2, Rab5a, Rab9, Rack1, Ramp2, Retreg1, Rgs2, Rheb, Rhoa, Rhobtb1, Rhoq, Rnaset2b, Rnf5, Rock2, Rpl11, Rpl13a, Rpl21, Rpl28, Rpl3, Rpl36a, Rpl39-ps1,
Rpl41, Rpl6, Rpl8, Rps13, Rps3a1, Rps8, Rsl1d1, Rsph3b, Rsrp1, Rtl8a, Rtn4, S100a13, Cd36, Sdf2, Sdhc, Sec23a, Selenbp1, Selenow, Sem1, Serinc1, Serpinb6a, Serpinb6b, Sgta, Slc16a1, Slc35f5,
Smim19, Smtn, Smyd2, Snrpe, Sord, Sox18, Sptan1, Stard10, Stat1, Strip2, Stub1, Suclg1, Sult1a1, Svil, Tbx20, Tceal8, Tecrl, Tgfbr3, Timm10, Tjp1, Tle5, Tmbim6, Tmem50b, Tmem70, Tmod1,
Tmsb4x, Tomm20, Tpi1, Trim47, Tsc22d1, Tsc22d3, Tuba1a, Tuba4a, Tubb2a, Txlnb, Txn2, Txnip, Uqcrb, Vegfb, Vgll2, Vim, Wbp2, Yipf7, Ywhae, Zbtb18, Zfp36l1
